Ethinylestradiol-10 mg/kg in Corn Oil-Rat-Liver-5d
Rattus norvegicus, Enrichr library DrugMatrix

Set type: genes differentially expressed in rat or human cells and tissues after a compound
Resource: https://ntp.niehs.nih.gov/drugmatrix/

Up-regulated or higher (280):
Aak1, Aanat, Abhd14b, Abtb2, Acad8, Acsl4, Acsm2, Adam10, Adgre5, Adi1, Adra1b, Adtrp, Agt, Agxt2, Ahcy, Akap4, Akr1a1, Akr1b15, Akr1c14, Akr1d1, Akr7a3, Alb, Anapc2, Anxa5, Aox1,
Apoa1, Apoe, Arf5, Arg1, Armc10, Asic3, Asns, Atp5f1d, Atp5pb, Banf1, Bet1, Bri3, Bsg, Btf3, Bzw1, C1h11orf58, C1qbp, Canx, Capn15, Capn9, Cavin3, Cc2d1b, Ccng1, Ccr5, Cdc45,
Cdo1, Cfi, Chac1, Chrna1, Chst10, Cisd1, Cited4, Cmpk1, Copa, Copb2, Cpt1a, Crym, Cth, Cyb5a, Cyp2c6, Cyp3a23-3a1, Dapk1, Dmgdh, Dnpep, Dohh, Dpys, Dusp2, Eef1b2, Eif2s2, Eif4ebp1,
Ephx1, Faap24, Fgb, Fkbp11, Fkbp1a, Ftcd, Gars1, Gatad2b, Ghdc, Glyatl2, Gmppa, Gne, Gorasp1, Gpha2, Gstm1, Gsta3, Guk1, Haao, Havcr1, Herpud1, Hfe, Hnrnpk, Hpn, Hprt1, Hrk, Hsd17b2,
Hspa5, Hspa8, Hspe1, Iars1, Ibsp, Il2rb, Inhbe, Inmt, Isyna1, Itih3, Jagn1, Katnbl1, Kcna2, Klkb1, Kmt2b, Lage3, Lamp1, Ldlr, Leng9, Lmcd1, Macrod1, Manf, Mat2b, Mbd3, Mgat1,
Mgat2, Mgat3, Mgmt, Mgst1, Mif, Mphosph8, Mrnip, Mrps12, Mrps5, Mrps7, Mtus1, Myd88, Myo9a, Naxd, Ncl-ps1, Ncln, Net1, Nipsnap1, Nme2, Nnt, Npm1, Nptxr, Nqo1, Nr0b2, Nsun2,
Nudt4, Nus1, Olig1, Orm1, P2rx2, P4hb, Pabir1, Papss1, Pbld1, Pccb, Pcmtd2, Pcsk7, Pdia3, Pemt, Perp, Pfkfb1, Pgam1, Pgap6, Pip5k1c, Pkd2, Pklr, Plau, Pld2, Pnpla2, Pola2,
Polr2i, Ppa1, Ppm1f, Ppp1ca, Prdx4, Prkar2a, Psma6, Psmc1, Psmd3, Ptpn7, Rack1, Rai14, Ranbp1, Rbm25l1, Reep6, Retsat, RGD1561181, Rheb, Rnf10, Rpl10, Rpl10a, Rpl18, Rpl23, Rpl32, Rpl39,
Rps10, Rps11, Rps15, Rps17, Rps19, Rps20, Rps3a, Rps6, Rps8, Rpsa, Rrp7a, S100a16, S100b, Sars1, Scn4a, Sdf2l1, Sds, Sec11a, Sec31a, Selenof, Selenow, Serp1, Serpina3n, Sert1, Setd1a,
Sh2b1, Shmt2, Slc25a30, Slc2a2, Slc37a4, Slc3a2, Slc40a1, Slc5a1, Slc6a18, Slc7a12, Slk, Slpi, Smad5, Snw1, Sparc, Spon2, Srek1ip1, Srm, Srsf11, Srsf5, Ssr2, Ssr3, Sstr2, Stap2, Stard10,
Swi5, Tacr1, Tbca, Tcp1, Thada, Timm23, Tln2, Tmed2, Tmem147, Tmem205, Tmem98, Tmt1a, Tnf, Tnfrsf11b, Tnfrsf9, Tns1, Tpsb2, Tram1, Trappc6a, Trnt1, Tsku, Ube2b, Ube2r2, Ugdh, Ugp2,
Uso1, Usp2, Vegfa, Vps51

Down-regulated or lower (320):
A2m, Aadac, Abcb11, Abcc6, Abhd2, Abi1, Acaa1b, Acaa2, Acadl, Acadm, Acat1, Acp2, Acsl1, Acss2, Adh1c, Adipor2, Aif1, Alad, Alas2, Alcam, Aldh3a2, Anapc11, Ang, Anxa1, Apcs,
Apoa2, Apoa5, Apoc1, As3mt, Asgr1, Atf3, Atp1b1, Atp5f1c, Atp5mc1, Atp5po, Atraid, Avpr1a, Azgp1, Baat, Babam2, Bcap31, Bola1, Btg2, C1qa, C1qb, C1qc, C1s, C2, C3, C4bpa,
C4bpb, C5l1, C9, Ca3, Calm2, Carhsp1, Ccl6, Cd14, Cd302, Cd36, Cd74, Cdc50a, Cdh1, Cela1, Ces1c, Chmp5, Cideb, Clpx, Cmbl, Comt, Copz1, Cox5a, Cox7b, Cp, Cpa1,
Cpb2, Cpn1, Creg1, Crem, Csad, Ctsc, Ctsl, Cxcl1, Cyp17a1, Cyp1a2, Cyp2a2, Cyp2c11, Cyp2c22, Cyp2e1, Cyp3a18, Cyp4f6, Cyp51, Cyp7a1, Dcxr, Ddc, Dhrs3, Dlc1, Dnajc3, Uox, Dpyd,
Dynlt3, Ebp, Ece1, Echdc1, Echdc2, Eci3, Eef2, Ehhadh, Emc2, Emc3, Enpp1, Enpp2, Enpp3, Esd, Etfb, Ethe1, F10, F5, Fabp1, Fabp7, Fads1, Fads2, Fbp1, Fcna, Fdft1,
Fetub, Gadd45a, Gamt, Gbe1, Gc, Gck, Gckr, Gclm, Gda, Gjb1, Gk, Gls2, Glul, Gnmt, Grhpr, Gsta2, Gstt3, Gusb, H1f0, Hacl1, Hadh, Hadhb, Hao2, Hmgcs1, Hp,
Hrg, HSD3B, Idi1, Igfbp3, Il1rap, Il33, Isca2, Itih4, Jtb, Pnp, Kmo, Lamp2, Ldha, Ldhal1, Lhpp, Lipc, LOC120101643, LOC302085, LOC685548, Lypla1, Maob, Map2k5, Mcee, Mdh2, Mgat4b,
Mpc1, Mrpl18, Mrpl27, Mrps18b, Mrps23, Mrps35, Msmo1, Mtarc1, Mtarc2, Mvd, Napa, Ndufaf8, Nit1, Nlgn2, Npc2, Nr1i2, Nrep, Nsdhl, Nt5e, Oas1k, Otc, Pah, Papss2, Pck1, Pdia5,
Pebp1, Pecr, Pgk1, Pgrmc2, Pigr, Pkdcc, Plaat3, Plac8, Plekhb1, Plg, Plpp3, Pmvk, Pnrc1, Pc, Pon1, Pon2, Ppdpf, Ppp1r3c, Prdx1, Prg2, Prlr, Prodh1, Prodh2, Prph, Psma4,
Psma5, Psmb3, Psmb9, Psmd2, Psme1, Psme2, Pts, Pttg1ip, Pxmp2, Rab17, Rarres2, Rbbp7, Rbis, Rbp1, Rcbtb2, Rcl1, Rdh11, RGD1564906, RGD1565157, RGD1565889, Rida, Rnase4, Rnaset2, Rnls, Rpl12,
Rpl6, RT1-Da, S100a9, Sar1b, Sc5d, Scarb1, Sdc2, Sdf4, Sdhd, Serf2, Serpina10, Serpina3c, Serpind1, Serping1, Sigmar1, Slc10a1, Slc16a1, Slc19a2, Slc22a1, Slc22a18, Slc22a7, Slc6a13, Slc7a9, Slco2b1, Smpd1,
Snrnp25, Sod1, Spp2, Srd5a1, St3gal6, Stmn1, Stmp1, Stt3b, Sult1a1, SULT1C1, Sult1e1, Sult2a1, Sumo3, Sypl1, Tars1, Tgoln2, Timm10, Tm4sf4, Tm9sf2, Tmcc2, Tmed9, Tmem14c, Tmem150a, Tmem176a, Tmem256,
Tmem97, Tsc22d1, Tspan31, Tst, Tubb4b, Tyrobp, Ube2l6, Ugt2b15, Upb1, Uqcc2, Uqcrc2, Uqcrh, Vkorc1, Vtn, Wbp1l, Xpo7, Ybx1, Zc3h15-ps3, Zfand6, Zfp36l1
